Organism: Homo sapiens
Source: Enrichr library LINCS L1000 CRISPR KO Consensus Sigs
Set type: genes differentially expressed after knockdown, knockout, mutation or overexpression of the named gene
Resource: https://maayanlab.cloud/sigcom-lincs/#/Download

Up-regulated or higher (243):
ABCA8, ABCG1, ACSM3, ACYP2, ADGRG6, ADM, ADRB2, AGTR1, AHNAK2, AHSG, AK1, AK4, AKR1C1, AKR1C2, AKR1C3, ALAS2, ALDH6A1, ANOS1, AOC1, APOA2, AQP3, AREG, ASNS, ASS1, ATF5,
C1QB, C4BPA, C4BPB, C9, CA2, CA4, CAMK2N1, CAVIN2, CCN2, CCP110, CD302, CD55, CD93, CDH1, CDH17, CFTR, CHMP4A, CIAPIN1, CKB, CKMT2, CKS2, CLEC11A, CLEC2B, CLEC3B, CLEC7A,
CLIC2, CLIC3, CLTB, COBLL1, COL18A1, COL4A5, COL4A6, COX7A1, CPA3, CRHBP, CRYAB, CST1, CTSV, CTTN, CX3CR1, CXCL14, CXCL9, CXCR4, CYP39A1, DAAM1, DACH1, DCTN3, DEFB1, DEPTOR, DERA,
DHDDS, DHRS11, DKK1, DMAC2L, DNAJB1, DNAJC6, DNASE1L3, DSP, ECHDC3, EPB41L4B, EPCAM, ERBB2, ESRP1, EXT1, FARP1, FASTKD5, FAXDC2, FCER1A, FLT3, FZD7, GALNT3, GALNT6, GCA, GNA11, GNAS,
GOLIM4, GPC3, GPER1, GRB14, GSTM3, GSTZ1, GULP1, GZMB, HACD1, HBD, HDAC9, HEPH, HSD11B2, HSD17B6, HSPA1A, HSPA2, HSPA6, HSPB1, HSPB7, IFI27, IGF2BP3, IGFBP1, IL18, IL2RG, IL32,
IMPA2, IRF9, ISG15, ITGA6, ITPRID2, JUP, KIF5C, KLHL23, KLK11, KLK12, KRT10, KRT14, LAGE3, LBH, LEFTY1, LEPR, LIMCH1, LIMS1, LRRC31, LUM, LYZ, MAFB, MAN1A1, MBOAT7, MMP12,
NAB1, NHERF1, NOX1, NPC2, NR2F2, OLFM4, OSBPL10, PAEP, PCCB, PCK1, PCYOX1, PDHX, PDLIM5, PERP, PHACTR2, PHLDA2, PID1, PIM1, PIN1, PKIG, PLA2G2A, PLAG1, PLAGL1, PPBP, PPP2R5A,
PRELP, PRF1, PRG2, PRKACB, PRSS21, PSMD10, PTX3, QPRT, RAB40B, RABGAP1, RAD23B, RARRES2, RASA4, RNASET2, RTN1, SCAND1, SCD5, SCUBE2, SELENOP, SERPINA1, SERPINF1, SERPINH1, SGMS1, SH3BP4, SLC17A6,
SLC19A2, SLC24A3, SLC27A2, SLC2A1, SLC35A3, SLC44A4, SLC4A1, SMPDL3A, SNX11, SPAG7, SPINK2, SPTSSA, ST18, STAT1, SUPV3L1, SYBU, TACSTD2, TAL1, TBX2, TBXA2R, TFF1, TFF3, TFPI, THBS1, THSD7A,
TJP2, TKT, TMEM100, TNNC1, TOX3, TPD52L1, TPPP3, TRIB3, TSC22D2, TSPAN8, TUBB2A, TUBB6, VEGFA, VNN1, WFDC1, WLS, XK, ZNF185

Down-regulated or lower (245):
CD200, RPA3, GPR183, EPHA4, LPL, MT1E, CXCL6, CRYBG1, CCL2, SPRY1, BAMBI, KRT19, KCTD5, ALOX15B, CHI3L1, SSPN, UBE3C, CBS, DOCK10, MID1, TCEAL9, ARHGAP32, MLLT11, SLC1A3, ID4,
CTSG, CHL1, TGFBI, KRT81, SRSF6, CEMIP, IARS2, PLAU, PTPRD, LHFPL2, GRAMD1B, HYOU1, CNN1, ELANE, CBX6, GAD1, GRB7, DEFA5, NR2F6, MT1M, JADE2, KCNJ16, PTN, CLDN4, REEP5,
NUP50, CTSO, ID1, CNOT4, CALR, SLC7A7, AGAP1, RAB11FIP1, PLXNB2, MMP7, FAM120A, XPNPEP1, GLA, APOBEC3G, FABP4, PCDH9, GALNT10, GSDME, SCG2, SEL1L3, TFPI2, IL13RA1, TGFA, TMEM255A, ADA,
PRKCA, PGGHG, SLC39A8, ENAH, TARP, RAI14, CHST15, SPATS2, PAPSS2, MAMLD1, FKBP4, SCGB2A1, NPY, CD79A, CHI3L2, LRP4, AKAP8, COL9A2, NTS, TNFRSF11B, HMGCS1, CD38, ID3, SMARCA1, HDAC4,
SCGB2A2, SLC7A11, INAVA, SLC25A14, INHBB, IDE, SIRPA, TRIB2, TAGLN2, TRIM2, GPR88, CLU, PDGFRL, RADX, NOSIP, PPARG, GOLM1, ACTG2, PDZD2, IFT57, CEACAM1, MDK, ADAM19, TNC, IGFBP4,
CFH, CNPY2, SGCB, ALDH3A1, BHLHE41, TNFAIP6, CRELD2, ADD3, PON2, PDIA6, RARRES1, LDOC1, MMP13, CD320, CP, AKAP12, HEY1, KRT23, KCNK1, PENK, ECD, BCAT1, CERK, TNFAIP2, CBFB,
STK32B, ADAM12, ALDH1A1, FSTL1, SDC3, ARF3, CNN3, KCNJ2, APOBEC3B, CREM, SOBP, SLC35E2B, SCG5, PMM2, GRAMD2B, CEACAM6, INTS8, FABP5, MDFIC, CSRP1, CRYM, PDE4B, MT1F, NDUFA6, MLF2,
FABP6, UCHL1, DUSP5, EFCAB14, ANPEP, UFC1, CXCL5, KRT7, CFI, COG2, C1S, FXYD2, GLIPR1, RFX5, FKBP11, USO1, CENPM, GABARAPL2, SCGB1D2, RAB31, VAV3, DLD, EDEM1, PIP, CDC45,
CD40, CLDN1, FTO, CDC25B, SORBS2, HIP1, ZNF395, MGAM, VTCN1, CKAP4, DHRS9, POSTN, CPE, NTRK2, CDCA4, SPRR3, UPK1B, GATM, MET, PLEKHM1, MTUS1, LTF, CRABP2, GAS1, CALB1,
HOXC6, KDM5A, MSN, GSAP, DKK4, PON3, ADAM9, ARNT2, CHEK1, CASP3, MCUB, RPS4Y1, CYB5A, CXCL1, CSGALNACT1, CA8, ALDH2, ME2, POPDC3, SMAD1

Set: PIK3C2B
